Rigosertib
Homo sapiens, Enrichr library LINCS L1000 Chem Pert Consensus Sigs

Set type: genes differentially expressed after treatment with a drug or compound
Resource: https://maayanlab.cloud/sigcom-lincs/#/Download

Up-regulated or higher (246):
PLAUR, ANXA3, STK17A, SPHK1, PPP2CB, SAMD4A, FLNA, PSRC1, MXRA7, FSCN1, PLK1, RRAS, CASP7, KRT81, GABRP, MKI67, ITGB1BP1, EMP3, MS4A3, SEC62, GTSE1, OXSR1, SPTBN1, DNAJB2, WNT5B,
BCAT1, MMP9, WSB2, TCL1A, AXL, BUB1, MBD2, ADAM9, S100A10, TPX2, MT1H, NDRG1, LAMC2, KPNA2, TPM1, PRG2, PPP1R14B, CLTB, ACOT9, COBL, CNN3, LOXL2, CDC20, TMBIM1, CDR2L,
S100A12, GADD45A, COCH, LBR, ZIC1, TBC1D1, MYLK, ANPEP, PODXL, HOPX, TTK, HBEGF, ITGA6, LSS, KRT14, UBE2S, CAVIN1, MYBL1, COL6A2, STAR, SPRR1B, LRRC59, GNA11, PRKCA, CDK14,
F3, CSRP1, LMO4, CRYAB, PRC1, FNBP1, DUSP3, HIGD1A, DIRAS3, CLEC5A, WDR1, TPM4, BAG3, ACTN1, MT1G, PDLIM7, FSTL1, MPHOSPH6, JUN, HACD1, PADI2, CAB39, CD14, RUBCNL, SMTN,
MYH9, DLK1, TUBA4A, FOSL1, ASPM, NTAN1, CXCL3, MYO5A, TMEM158, TGFB1I1, PHLDA1, PPP1R13L, MT1X, PTX3, JMJD6, TNFRSF12A, CKS2, ITGA5, GPRC5B, TRIP6, SERPINB2, FILIP1L, CDCA8, ACTN4, HSPB1,
RELB, PFKFB3, MAP4K4, LEFTY1, CXCL8, TAGLN2, PALLD, FERMT2, CAPN2, RNASE1, ARAP2, KIF5B, SEC61G, MT1M, KLK11, CDA, ILK, RND3, CNN1, TGFBI, RNF19B, PICALM, DLC1, LRRFIP2, HMGCS1,
PSMD9, TUBB2A, IER5, SEC13, SPP1, CCL20, NT5E, ACSL1, PFKP, APOBEC3B, RFTN1, KLK10, RALA, HMG20B, ZYX, CAV2, DEPDC1, SERPINE1, DES, KRT17, CEP55, GLIPR1, KLF6, HSP90AA1, IL1B,
GAL, CD9, PLIN3, MT1HL1, SLC39A8, ANXA1, CDKN3, ELL2, MICAL2, TSC22D2, PLK2, CX3CR1, SLPI, MSX1, CCNB1, SDC2, CCT6A, MAP7D1, KIF20A, RHOC, MICALL1, AGPS, KRT5, CSF2RB, LTF,
TRIP13, DLGAP5, ACTG2, CXCL1, ITGB4, FAM171A1, KPNA4, NRIP3, CAV1, CXCL2, SPAG9, AUTS2, MT1F, ALCAM, AURKA, OXTR, SMC4, PARP2, PEA15, JCHAIN, AGAP1, CENPE, S100A2, CDCA3, DDX39A,
KIF14, GRIA2, UAP1, LIMS1, BIRC5, CCNA2, ZWILCH, GABPB1, HMMR, SPAG5, MT1E, SORBS1, DUSP8, CDK2AP1, EREG, THBS1, CCNB2, CLDN8, KCNMB1, CCN1, PDGFC

Down-regulated or lower (247):
PRDX2, PCMTD2, SPG21, ABCB6, NREP, TBX3, DEPP1, SUOX, C1R, ZMIZ1, AHR, PFDN5, ZFPM2, CXCR4, IFI6, PTP4A3, NCAPD3, PFKM, BCAS3, SPEN, GAA, GSPT2, MPZL2, SH3YL1, ATP2A3,
FOXJ3, SNCG, CDK1, NQO1, ZSCAN18, MYH10, CHAC1, DTL, IFI44L, PIK3C2B, CBX5, PTN, LDB2, DLD, UCP2, HBB, SSPN, ALG6, DNAJC16, NRCAM, TSPAN6, IDH1, COL3A1, IMP3, OGT,
SCNN1A, RNMT, DDIT4, ATXN7L3B, VPS72, HHEX, C1S, BEX4, WEE1, CDK4, GNG11, SLC67A1, CYP1B1, LRRC41, CTSK, CTSA, EIF1AY, PDIA6, STAT1, NUSAP1, WFS1, TAF10, GSTA4, CHEK2, GCLC,
ASB13, ZBED5, GLT8D2, AKAP11, KLHDC2, GRAMD4, AKR7A3, BEX3, ANAPC13, BTBD3, GSTM3, MAGED1, PCYOX1L, DDR2, ASAH1, AASDHPPT, ADO, LUM, DNAJC12, SELENBP1, LXN, ADIRF, KDM5D, AGR2, GOLGA8A,
BAHCC1, COL6A3, ALDOC, APEX1, CPE, B4GAT1, ERLIN2, MXI1, QPCT, ID1, MDK, HBP1, CFH, DNAJA3, FBLN1, NUP210, PLCXD1, MARCKSL1, FRY, UBE2A, IFIT1, CCNE1, MXRA5, PRAF2, TRAPPC4,
CEACAM5, MPV17, HK2, IFI44, MFAP4, MINPP1, PTGIS, IRF9, PHKA2, IFITM1, HADH, AKR1B10, HOXA10, SLC16A6, OLFM1, TSC22D3, SLC30A1, TMEM165, LY6E, CFI, HILPDA, PGD, ADNP, GNPDA1, ERGIC3,
RRM2, MSH6, SALL2, ADGRL4, NTRK2, SMPDL3A, SULF1, TFF3, SPTSSA, RAB5IF, MCM6, ALDH3A1, TST, TOPBP1, ASPN, FGG, TOP2A, HMGA2, ATP1B1, NISCH, LEPROTL1, TM2D1, GPX2, FBP1, CADM1,
TOMM70, HSPA1A, FRZB, UBE2C, MOAP1, GDF15, SPG11, DACT1, AKR1C3, SLC35E2B, HES1, PTPN13, MN1, PKIA, NID2, AKR1C1, SLC16A4, HOXA5, SPRY1, RARA, HNRNPA1, AKR1C2, ABCC1, SLC37A4, CCNE2,
DCAF16, CCNF, TCIM, LAP3, IGFBP5, TENM4, THBS2, ID2, ASS1, PGM1, TM7SF2, VCAM1, MGP, CXCL12, ISYNA1, FIS1, LGALS3BP, KRT19, PDGFRL, AKR7A2, NR4A2, DUSP6, DCN, KCNJ2, CDCA4,
EHD3, SESN1, AHCY, ROBO1, NID1, ASCL1, PPP1R3C, TMED10, TMEM223, RNF128, TUG1, PTCH1, SLC25A6, RPS4Y1, FZD7, MDFIC, CALCA, RUFY3, NIPSNAP1, NR0B1, EAPP, TRIM22
